# 44'-Methylenedianiline-81 mg/kg in Corn Oil-Rat-Liver-3d

Organism: Rattus norvegicus
Source: Enrichr library DrugMatrix
Set type: genes differentially expressed in rat or human cells and tissues after a compound
Resource: https://ntp.niehs.nih.gov/drugmatrix/

Up-regulated or higher (333):
Srsf11, Hadhb, Grp, Tm4sf4, Wsb2, Hnrnpk, Pdcd6ip, Selenbp1, Acta2, As3mt, Pgam1, Rpsa, Rexo2, Psmd2, Tyrobp, Hspe1, Pdlim1, Net1, Rps11, Gdi2, Dync1i2, Ninj1, Vdac3, Kdelr1, Gda,
Ubqln1, Manf, Cd63, Atf3, Gadd45a, C3, Junb, Stmn1, Snx3, Nme2, Arf5, Suclg1, Txn1, Sec11c, Psat1, Hmox1, Fth1, Cdk1, Emc3, S100a16, Tagln2, Cnp, C4bpb, Akr1d1, Tmed9,
Spp2, Stat3, Adss2, Ppp2ca, Degs1, Klf6, Tars1, Lamp2, Eif4a1, Cdh17, Tardbp, Os9, Epcam, Lsr, Hspa5, Cd53, C1qbp, Gars1, Snrpel1, Rack1, Clta, Cxcl9, Rps20, Rps15, Pon2,
Psmb7, Nupr1, Selenop, Atp5f1d, Fkbp1a, Cd74, C2, Rarres2, RGD1563521, Tmem50a, Psmc2, Cnn3, Hprt1, Rpl6, Tacr1, Mgmt, Pcolce, Hp, Gsta2, Rpl32, Orm1, Gpnmb, Nherf1, Cyp51, Timm13,
Prelid1, Rnaset2, Snw1, Ctsd, Cpb2, Npc2, Rhoc, Vim, Btg2, Ssr2, Hspa8, Cidea, Trir, Psma1, Snrpb, Tgif1, RT1-Da, Apoa5, Rps3a, Tubb4b, Enc1, Tpm4, Pawr, Rpl12, Cdv3l1,
Tmed2, Ube2b, Creld2, Fos, Depp1, Canx, Gstt3, Rpl10a, Psmc1, Popdc2, Rps17, Phlda3, Ldhal1, Eif4ebp1, Cr1l, Plac8, Cops4, Msmo1, Stap2, Rps8, Slc25a10, Rbis, Usp14, Rgs2, Atp5f1c,
Spcs3, Ap2m1, Akr1a1, Pck1, Tuba1b, C1qc, Gpx2, Psme2, Arf4, Acaa1b, Mvk, Secisbp2l, Rbbp7, Psmd4, Ubl3, Tprg1l, Mif, Rpl29, Hmgcr, Ugt2b15, Btf3, Copz1, Hmgn1, Atp5mf, Eif2s1,
Smim14, RGD1564906, Slc3a2, Gcgr, Cyp2c6, Pon1, Cyp1a1, Myadm, Pnp, Mbl1, HSD3B, Lyz2, Sult1a1, Rps10, Rps6, Pgrmc1, Lgals3, Nfe2l2, RGD1309362, Sec11a, Col4a1, C1s, Eif5, Pbld1, C1qa,
Tmem205, Taldo1, Cltc, Glul, Gusb, Skap2, Atp5mc1, Tubb5, Yipf1, Lcat, Sod2, Gem, Rab11a, Clu, Plpp2, C4bpa, Ostf1, A2m, Ube2g2, Cfl1, Vmp1, Psmb9, Anp32a, Ppp1ca, Serpina10,
Cldn3, Gstm1, Gsta3, Shfl, Clec4f, Dynll1, Cyp3a23-3a1, Copb2, Sc5d, S100a4, Glod5, Prxl2b, Fkbp11, Tgfbr1, Comt, Tmem176a, Ggh, Tes, Tcp1, Herpud1, Hmgcs1, Cyp2c22, Plin3, Lcn2, Tnfrsf12a, Cavin3,
Cdh1, Glyatl2, Rpl10, Isyna1, Rab5if, Zfp36l1, Prdx1, Itih4, Fabp2, Ybx1, Slc38a2, Rps19, Itgb1, Anxa5, Sptbn1, Npm1, Pdia4, Irf1, Ugdh, Nr1h3, Akr7a3, Dstn, Cebpd, Nipsnap3a, Hmgn3,
Psme1, Psma4, Ets2, Hspb8, Nudt4, Vtn, Tgm2, Sult1e1, Fgf9, Ccl6, Guk1, Myh9, Cstb, Bsg, Apoa1, Selenow, Cyb5a, Serpina3n, Rpl39, Cfi, P4hb, Bri3, Lurap1l, Ifrd1, Septin2,
Pcbp1, Nqo1, C1qb, Pgk1, Ttn, Chac1, Anxa1, Ephx1, Eef2, Pla1a, Slc22a18, Tpt1, Churc1, Zfp36, Ppp2cb, Cp, Calm2, Dnajc3, Ran, Fgb, Psma5, Ywhah, Ccl2, Cycs, Rps5,
Fmo5, Asgr1, Tagln, Cxcl1, Csrp1, UGT1A6, Ebpl

Down-regulated or lower (267):
Nrep, Cyp4f6, Slc37a4, Ethe1, Abat, Upb1, Ca5a, Adhfe1, Echdc2, Apoc1, Serpini2, Snrnp25, Prph, Cela1, Mpc1, Mtch2, Baat, Lrp1, Ndufb5, Abcc6, Tln2, Retsat, Eef1b2, Cyp2a2, Xpo7,
Nit2, Gnmt, Tsc22d1, C9, Srsf5, Cd14, Stac3, Timm10, Mrpl15, Fabp7, Pttg1ip, Nsdhl, Cmbl, Amacr, Fetub, Esd, Dmgdh, Apoe, Lypla1, Cyp2c11, Nae1, Pgrmc2, Ahcy, Zfand6, Ppif,
Serpind1, Echs1, RGD1565157, Dio1, Mst1, Rbp1, Plg, Nlgn2, Csad, Sult2a1, Ddc, Slc19a2, Insig2, Ces1e, Akr1c14, Ctdsp1, Map2k5, Ephx2, Gamt, Fads1, H1f0, Cbs, Rpl35a, Lage3, Adi1,
Slco1a1, Dram2, Fabp1, Bkgd, Cyp2f4, Arap1, Coq9, Adtrp, Tram1, Sdc2, Pdia3, Psmg1, Srd5a1, Nedd8, Acadm, Cox7b, Dhrs3, Rmnd5a, Rdh7, Slc16a1, Hsd3b7, Enpp2, Gjb1, RGD1565889, Lypla2,
Prodh1, Pdcd2, Lhpp, Mrps5, Cdc50a, Itih3, Naxd, Ang, Abcc2, Mag, Prkd3, Fah, Bet1, Prlr, Dpys, Bckdhb, Ndufb11, Alad, Dab2ip, Acaa2, Pemt, Papss2, Serpina3m, Selenof, Haao,
Qprt, Slc39a8, Cyp1a2, Slc6a13, Acsl1, Rnase4, Otc, Swi5, Fads2, Katnbl1, Mdh2, Hacl1, Nr1i2, Kynu, Gckr, Atp5mc3, Dapk1, Cideb, Mrpl43, Gucy1b2, Stmp1, Rpl23, Ndufb8, Abi1, Shmt2,
Cisd1, Ndufb10, Mtarc1, Urod, Acox1, Cth, Arhgef19, Mgst1, Pah, Hibadh, Amfr, Cyp3a18, Reln, Atp5po, Gc, Uox, Acsl4, Perp, Dpyd, Isca2, Dhtkd1, Serf2, St3gal6, Serpina3c, Ftcd,
Urah, Pigr, Tmbim6, Tst, Cyp2e1, Pabir1, G6pc1, Osgin1, Macrod1, Ca3, Rcbtb2, Sephs2, Ces1c, Fbp1, Lipc, Ghdc, RGD1561181, Acox2, Cpn1, Mat1a, Gk, Sar1b, Tfrc, Slco2b1, Ei24,
Ldha, Apoa2, Ugp2, Rnls, Fcna, Ppa1, Cdo1, Ndufs7, Dcxr, Lamtor1, Slc2a2, Znrf1, Avpr1a, Marchf6, Fbxo9, Aldh6a1, Ibsp, Nipsnap1, Abhd14b, Adh1c, Polg2, F10, Hao2, Cxcl12, Sparc,
Rida, Grhpr, Cyp7a1, Etfb, Pts, Smad5, Ppp1r3c, Apcs, Fh, Maob, Hal, Aadac, Scp2, Crot, Fmo1, Alb, Pklr, Asic3, Hacd2, Phb2, Clpx, Crem, Gbe1, Mrps24, Sod1,
G0s2, Psmb10, Hrg, LOC120101643, Slc38a3, Dgat2, Hadh, Igfbp3, Hsd17b2, Prodh2, Slc22a7, Pgap6, Enpep, Slc10a1, Mtarc2, Abca8a, Tnfrsf9
